Organism: Mus musculus (genes given as human orthologs)
Source: Harmonizome dataset RummaGEO Gene Perturbation Signatures
Set type: gene perturbation
Association: gene-gene perturbation associations by differential expression of genes across RNA-seq samples from NCBI GEO
Measurement: gene expression by RNA-seq

Increased expression (85):
PGPEP1L, CDK6, NCAPD2, TRIM24, BCL2, H1-5, CYP2S1, H3C13, UHRF1, ARHGAP20, KIF11, FAM241A, TLR7, ECM1, RAD51, H1-1, TIAM1, CTSW, DTX3L, RRM2, MAP3K8, ATF7IP, DNAH8, PADI3, DRC1,
CCNA2, JAML, TOP2A, PCLAF, IL10RA, KIF4A, H2AC4, BHLHE40, H2AX, MXD1, KIF1B, BUB1B, TRIM25, ACADL, CACNA1B, GGT1, NRP1, DPP4, ADGRG5, FCHSD2, TUBB3, CHAF1A, ELOVL6, MELK, TNFRSF4,
MAN1A1, CKAP2L, PTPRS, VPS54, KNL1, PRC1, CENPE, CAPG, CISH, GATA1, STAG3, AURKB, RESF1, ZNF365, MKI67, IL2RB, CCDC102A, NSD2, SNX27, KIF15, NEB, ATAD5, PKP4, NOCT, SLC35F2,
VIM, MOV10, DIAPH3, DEF8, ENC1, CORO2A, CLSPN, SAMHD1, CDCA3, NCOA7

Gene list: GSE101546_3_v_1_setdb1_mouse
rnaseq naives wt lymphocytes number culture days 0 strain c57bl/6 setdb1+/+ spleen cd4+ cells vs rnaseq naives setdb1 ko lymphocytes number culture days 0 strain c57bl/6 / spleen cd4+ cells (RummaGEO, )
Study: GSE101546
Link: https://rummageo.com/term-search?q=GSE101546
